AC-84-QG99_0.01uM
Homo sapiens, Harmonizome dataset NIBR DRUG-seq U2OS MoA Box Gene Expression Profiles

Dose=0.01uM (Novartis)

Set type: drug perturbation
Association: gene-drug perturbation associations by differential expression of gene following drug perturbation
Measurement: gene expression by RNA-seq

Increased expression (123):
UPP1, ID1, ATP6V0B, FTL, CDC20, HMOX1, ID3, TRIM16, RRP7A, SNX8, MYL6, RPL23, TIMM8B, RPP21, NTHL1, ACOT7, VAPA, APRT, MYL2, PKMYT1, CENPM, SQSTM1, RPS5, KRT81, HDAC5,
UBL4A, HSD17B10, FSCN1, UBE2M, LSM7, TKT, RNF138, PRRX2, MAPK12, IMPDH1, RHOF, EEF1A2, PPP1CA, SLC3A2, APOBEC3B, CHRNB2, NT5DC2, AP2S1, METRN, MICOS13, INTS11, OTOP2, NUBP2, BEST1, UBB,
BIN3, ZNRD2, SF3B6, LMNA, ALDH16A1, CKB, CISD3, RNASEK, ARHGEF39, UCK2, CLU, EIF1AD, MRPS34, TK1, RAD23A, TSPAN4, HSPBP1, RUVBL1, ACTN4, UBD, UBL7, G6PC3, FTH1, POLR2L, PPME1,
EFHD2, TXNRD1, HGS, PRKRIP1, POLD1, PPDPF, NTMT1, NHP2, TIMM17B, SERP1, FASTKD4, CAVIN1, PRDX5, ATP5F1D, FHOD1, CNN2, ALDH7A1, MRPL12, MRPL37, FAM50A, PRDX2, SLC48A1, SRMS, TIMM44, PIEZO1,
CIB1, THOC6, MRPS21, FGD4, EIF4EBP1, RPS15, EIF3G, LRRC59, FARSA, IDH3G, ALG3, PGP, VPS51, GAMT, ATAD3B, TANK, CD44, CNTLN, DUS3L, NECAB3, GALK1, NDUFV1, SLC39A3

Decreased expression (272):
MT1E LMCD1 MT2A KRT17 TPM1 HRNR CRYAB KRT75 PTGES2 LOXL1 PDLIM1 S100A2 TUBA1A FKBP3 DCBLD2 MAGED1 SERPINH1 COMTD1 WNT11 NF2 GNAS C6orf15 FHL2 CHCHD1 ANXA2
KREMEN2 SMIM29 MRPL14 CMTM8 CYTL1 TPT1 PSMA7 PCCB ADAMTS12 MT1X YBX3 APOLD1 NDUFB1 MAGEA6 DNAJC15 TMA7 CTBP1 TMED9 TMSB10 DKK3 HOXB13 PRPSAP2 IL18 NACA MICAL2
TMSB4X LAMC2 COX7C NME2 PRDX3 SEMA4C IER3 PLEKHG3 HEXIM1 LOXL4 DPYSL3 PHLDA1 CALR SLC12A7 NOL7 NEDD9 MARCKSL1 TRAM1 PSMB5 ACOT1 MRPL33 PRKCZ VPS8 FBXO10 CHCHD5
VIM CMTM3 GTF2B EPHB6 ATP5MG FSTL1 GPM6A LRP12 RAB15 PKIB SEPTIN11 OIP5 SOCS1 JPT1 GNG12 CALM2 CLPTM1L TXNDC9 TUBA1C CKAP2L PDIA6 GLRX ANXA8L1 STEAP3 MBOAT2
GNB1 NIF3L1 TIPRL UTP25 FDFT1 SNUPN ZNF71 PCLO RALA TXN2 KDM5B AKIP1 UQCRFS1 WASHC3 EMC10 FRMD6 RNF7 SLC2A3 CXCL14 PTS DBI PHLDB2 FBXO22 CAP1 SORT1
ST3GAL2 EIF1 ASCC2 INHBA ATP5F1E MAGEA4 UQCR10 HIGD2A COL4A2 MAGEA12 DUSP12 ATP5MC3 PGK1 PLPBP CNOT1 TIAL1 SNRPG RPS8 FUZ DGUOK SNRPN NDUFB4 AMMECR1L PTMA GFPT1
ANAPC11 ARPC2 EPC1 APP MED10 RPL22L1 HNRNPM GGCX COA5 MXI1 LAMB1 RNF169 RSPRY1 CSDE1 SPARC CKAP4 GLS2 DSTN NME1-NME2 BRD1 NTAN1 ARPC1B NUDT4 HLA-B TCEAL8
L1CAM SEC61B TAX1BP3 PET117 HAPLN1 RSL24D1 BLOC1S2 GRHPR COX5A TTYH3 LGMN CNN3 MYL12B CDK14 CDKN3 SGF29 PRR14L CDH13 VEGFB WWC1 HBP1 PMEPA1 TULP4 COLEC12 ZNF581
SMPDL3B IBA57 GALNT2 TMEM107 HNRNPA0 TTC39C MPC2 NOTCH1 KLF6 RPL4 CRELD2 HOXC11 STARD13 HINT1 SLC25A37 CTSB PSMB7 STX6 TSPAN6 SLC27A1 TMED10 ATP5IF1 MN1 LTBP3 RPL12
TRIM5 GAS6 MOGAT2 MYCBP NCK2 AFTPH TPMT JPH4 NDUFB2 AFF1 RBSN SYNJ2BP-COX16 SRSF2 RHNO1 SDF2L1 FAM114A1 GLG1 KIF1B SSC4D SMYD2 RPL36A-HNRNPH2 RPL23A RPL10A RPS15A TNNC1
ISCU GPC6 EIF5 DNAJB2 SPCS3 TGFBR3L TUBA1B ZBED11 POGZ SH3BGRL CALU PAGE2B SDK1 COXFA4 SLC16A2 UBE2E3 ADGRG1 CTSV FAM177A1 CMPK1 FYTTD1 ABCB9
